# VAMA-37

Organism: Homo sapiens
Source: Enrichr library LINCS L1000 Chem Pert Consensus Sigs
Set type: genes differentially expressed after treatment with a drug or compound
Resource: https://maayanlab.cloud/sigcom-lincs/#/Download

Up-regulated or higher (248):
ABLIM1, ACTG2, ADAM10, ADD3, ADGRL2, ADH1B, ADH1C, ADIPOQ, ADRA2A, ADRB2, AGR2, AHNAK, AHNAK2, AHR, AKR1B1, AKR1B10, AKR1C2, AKR1C3, ALDH3A1, ALDH3B1, AMIGO2, ANXA1, ANXA3, ANXA5, AOX1,
APBB2, AQP3, ARMCX1, ASS1, ATP2A2, ATP5MC2, B4GAT1, BASP1, BEX1, BEX3, BEX4, C3, CALD1, CASP1, CAST, CAV2, CCNG2, CD36, CDC25B, CDKN2C, CEMIP, CES2, CFB, CFD, CHMP2A,
CITED2, CLC, CLIC2, COL4A5, COL7A1, COX5B, CP, CRABP1, CRISP3, CST1, CTNND1, CTSG, CXCL12, CXCL14, DEFA4, DEPP1, DGKA, DPYD, DPYSL2, DSP, DTX4, DUSP4, DYNLL1, EAPP, ECHDC2,
EDN3, EFNA5, EHBP1, EHF, EIF4A2, EIF4B, ETHE1, EVI2A, F2R, FABP4, FABP5, FCGBP, FGB, FGL2, FLNA, FOXN3, FST, FXYD3, FZD2, GABRE, GABRP, GAS1, GMFG, GNAS, GNG11,
GOLGA8A, GPR153, GPR37, HEBP2, HNMT, HPGD, HSD17B2, IFI16, IGF1, IGF2BP3, IGFBP4, IL15, INA, INPP4A, IRS1, ITGA3, JCHAIN, KCNJ2, KCTD12, KLF4, KLF5, KRT14, KRT15, KRT23, KRT7,
L1CAM, LBH, LDB2, LEPR, LIMCH1, LOX, LPCAT4, LXN, LY6H, LY75, MAOA, MARCKS, MEIS1, MEOX2, MFAP5, MGLL, MGST3, MPDZ, MRPS16, MS4A6A, MUC16, MUC5B, MVP, MYLK, MYOF,
NEK9, NMRK1, NNMT, NPDC1, OPN3, OSMR, OXA1L, OXTR, PBX1, PCMTD2, PDCD4, PERP, PLAAT3, PLAT, PLCB4, PLIN1, PLSCR4, PNMA2, PNMA8A, PPA1, PPL, PPOX, PRKAR2B, PSMB8, PTGER4,
PTGIS, PTX3, RARRES1, RECK, RELN, RMND1, RNASET2, RPS27L, RPS4Y1, RTL8C, RTN2, S100A14, S100A8, S100A9, SCD, SCGB2A1, SCGB2A2, SDC1, SEL1L3, SELENOW, SEMA3C, SERPINA3, SERPINB5, SFRP1, SFXN3,
SIX1, SLC2A10, SLC35E2B, SLC38A1, SLC7A7, SLCO1B3, SLPI, SMAP1, SOX11, SRGN, SSR4, STX16, STX1A, SUCLG2, TACSTD2, TCEAL9, TFPI, TFPI2, TGFBR2, TGM2, THBS1, TKT, TM4SF1, TM4SF20, TM4SF4,
TMEFF1, TNFAIP2, TNFAIP8, TNFSF10, TNNT1, TNS3, TOR1A, TRAM1, TRIM29, TSPO, UCP2, UGT2B15, VIM, VPS28, WDR45, WDR7, WDTC1, YPEL5, ZBTB38, ZFHX4, ZNF277, ZNF302, ZNF32

Down-regulated or lower (246):
MYO5C, MDC1, MCM5, PBK, TNIK, CDK6, NUTF2, ZBTB18, TEAD4, NAA50, RAP1GAP2, RCAN1, INHBA, ATP6V0D1, RRAGD, SNRNP25, GRB14, GAL, PHLDA1, DIRAS3, RDH11, FXYD2, COPS7A, RADX, CASP2,
POLE3, XPA, SFT2D2, GOLIM4, MCM4, CRTC3, RORA, AK1, GLRX2, YES1, SCARA3, TIMM17A, EIF1AX, SFXN1, WDR45B, STK26, NUDT4, PGC, CCNE2, HOXC10, SNRPB, OSBPL8, FEM1C, ZWILCH, ITCH,
MRPS2, TPSB2, PSME4, ZNF331, MERTK, MAN1A1, SLC47A1, CLEC5A, SNRPD3, GTPBP1, MXRA7, CD19, TATDN2, COG2, PEX5, KRAS, CMC2, CRISPLD2, QDPR, CKB, NOTCH3, ADGRA3, CCNB2, MED17, RACGAP1,
RANBP2, LAPTM4B, SHCBP1, ANP32B, CADM1, SLC2A5, NEK2, NOP2, NDRG1, DDX39A, ITGAV, GPC3, SAT1, UBB, PCNA, CTNNB1, CRLF1, ESF1, GMPR, CDC20, NRIP3, NMB, NUP58, ODC1, TIGAR,
CHD1, NBL1, DNTT, PIGA, AGPAT5, MAPK1, PACSIN2, PMPCA, SPOCK1, STK32B, TMEM38B, VEGFA, FEN1, IDH3A, TFB2M, SERINC5, STX3, BMP2, DDX21, PRPS2, ENAH, MICU2, POU4F1, TPSAB1, NECAP1,
CDC5L, COBLL1, MICALL1, SORL1, MRPL42, GINS2, TIPIN, HAT1, BGN, RANBP1, CD244, SAFB2, SF3A1, SOX9, RFC3, TBL1X, CDH16, ODF2, PDE4B, SCYL3, MLF2, ACP5, CENPU, DHCR7, AEBP1,
IGLL1, GTPBP4, TNFAIP6, EIF4A3, CKS2, CLPB, HNRNPL, NCBP1, UBE2S, TCTA, RAD51C, TSPAN7, HSPA4L, MAGEB2, PSMD12, EIF5B, PMP22, TRH, APOC1, INTS12, GEM, CCNT1, IFI30, MIOS, DBF4,
TMEM158, REXO5, BSPRY, GPC4, CSNK2A1, CNOT4, RRP8, IL33R, FOSL1, BRD2, GRPEL1, ARPP19, RRP15, CLTB, AGT, SPOCK2, SRPRA, PDSS1, COL11A1, WIPI2, RRP12, DTL, RPF1, APOBEC3B, RNF128,
SLC19A2, NOP16, CDC25A, ELN, SP2, YME1L1, CCDC86, ELOA, GAPVD1, SIRT3, GATAD2A, RAB20, IPO13, GCAT, TYMS, JMJD6, CCND2, GSPT1, FUT1, PAK1, PSPH, MCM10, MRPS18A, RAB14, NAA15,
SMS, SPHK1, TASP1, AP3S1, HNRNPH1, NUP155, PSMF1, CD9, MARCKSL1, PRC1, PRPF4, MYO5A, COMP, STAM, CTPS1, SLC7A5, MTPAP, UFM1, CALCA, DLX2, SLC35F2
